# Pazopanib

Organism: Homo sapiens
Source: Enrichr library Proteomics Drug Atlas 2023
Set type: proteins whose abundance changes after treatment with a compound
Resource: https://www.nature.com/articles/s41587-022-01539-0

Up-regulated or higher (148):
- COQ8A (coenzyme Q8A)
- TIMM10 (translocase of inner mitochondrial membrane 10)
- SLC25A36 (solute carrier family 25 member 36)
- SLC16A6 (solute carrier family 16 member 6)
- KCNN4 (potassium calcium-activated channel subfamily N member 4)
- SERAC1 (serine active site containing 1)
- CTBS (chitobiase)
- COA5 (cytochrome c oxidase assembly factor 5)
- ITGA3 (integrin subunit alpha 3)
- CES2 (carboxylesterase 2)
- SLC1A4 (solute carrier family 1 member 4)
- THSD4 (thrombospondin type 1 domain containing 4)
- ABTB2 (ankyrin repeat and BTB domain containing 2)
- SLC49A4 (solute carrier family 49 member 4)
- FHIT (fragile histidine triad diadenosine triphosphatase)
- FUT8 (fucosyltransferase 8)
- DUSP4 (dual specificity phosphatase 4)
- PSPH (phosphoserine phosphatase)
- PHGDH (phosphoglycerate dehydrogenase)
- PBXIP1 (PBX homeobox interacting protein 1)
- MAOB (monoamine oxidase B)
- ABHD14B (abhydrolase domain containing 14B)
- TIMP3 (TIMP metallopeptidase inhibitor 3)
- TMEM179B (transmembrane protein 179B)
- SRR (serine racemase)
- LMBRD1 (LMBR1 domain containing 1)
- H1-0 (H1.0 linker histone)
- ZCCHC24 (zinc finger CCHC-type containing 24)
- SPRED2 (sprouty related EVH1 domain containing 2)
- TSPAN3 (tetraspanin 3)
- MAPDA (N6-Methyl-AMP deaminase)
- FAM107B (family with sequence similarity 107 member B)
- ITGB4 (integrin subunit beta 4)
- PIGL (phosphatidylinositol glycan anchor biosynthesis class L)
- MEGF8 (multiple EGF like domains 8)
- TACSTD2 (tumor associated calcium signal transducer 2)
- MOSPD3 (motile sperm domain containing 3)
- IBTK (inhibitor of Bruton tyrosine kinase)
- KIAA1191 (KIAA1191)
- SOX13 (SRY-box transcription factor 13)
- PLEK (pleckstrin)
- MAP3K1 (mitogen-activated protein kinase kinase kinase 1)
- ABHD2 (abhydrolase domain containing 2, acylglycerol lipase)
- NPC1 (NPC intracellular cholesterol transporter 1)
- ASIC1 (acid sensing ion channel subunit 1)
- KLF4 (KLF transcription factor 4)
- DHFR (dihydrofolate reductase)
- NTSR1 (neurotensin receptor 1)
- NRP1 (neuropilin 1)
- CD63 (CD63 molecule)
- SLC38A12 (solute carrier family 38 member 12)
- F5 (coagulation factor V)
- ADSS1 (adenylosuccinate synthase 1)
- KDELR2 (KDEL endoplasmic reticulum protein retention receptor 2)
- TNFRSF6B (TNF receptor superfamily member 6b)
- ADIRF (adipogenesis regulatory factor)
- VWA5B2 (von Willebrand factor A domain containing 5B2)
- DNAH1 (dynein axonemal heavy chain 1)
- NR4A1 (nuclear receptor subfamily 4 group A member 1)
- RBKS (ribokinase)
- SLFN5 (schlafen family member 5)
- FAM110C (family with sequence similarity 110 member C)
- IRF9 (interferon regulatory factor 9)
- PDCD4 (programmed cell death 4)
- REV3L (REV3 like, DNA directed polymerase zeta catalytic subunit)
- MFSD6 (major facilitator superfamily domain containing 6)
- LRP11 (LDL receptor related protein 11)
- APOB (apolipoprotein B)
- IGFBP5 (insulin like growth factor binding protein 5)
- CEBPB (CCAAT enhancer binding protein beta)
- CHAC1 (ChaC glutathione specific gamma-glutamylcyclotransferase 1)
- RNF111 (ring finger protein 111)
- PYGM (glycogen phosphorylase, muscle associated)
- PDE7A (phosphodiesterase 7A)
- RBCK1 (RANBP2-type and C3HC4-type zinc finger containing 1)
- FSTL1 (follistatin like 1)
- TROAP (trophinin associated protein)
- C1QTNF3 (C1q and TNF related 3)
- SCNN1A (sodium channel epithelial 1 subunit alpha)
- TMEM87B (transmembrane protein 87B)
- TFDP2 (transcription factor Dp-2)
- DHRS3 (dehydrogenase/reductase 3)
- UPP1 (uridine phosphorylase 1)
- CDCP1 (CUB domain containing protein 1)
- NDRG1 (N-myc downstream regulated 1)
- FBXO41 (F-box protein 41)
- NT5E (5'-nucleotidase ecto)
- ESRP1 (epithelial splicing regulatory protein 1)
- QSOX1 (quiescin sulfhydryl oxidase 1)
- SNTB1 (syntrophin beta 1)
- MED30 (mediator complex subunit 30)
- PLEKHN1 (pleckstrin homology domain containing N1)
- ZNF805 (zinc finger protein 805)
- ALPK1 (alpha kinase 1)
- NDFIP1 (Nedd4 family interacting protein 1)
- HAL (histidine ammonia-lyase)
- EVL (Enah/Vasp-like)
- STARD3NL (STARD3 N-terminal like)
- TRIB3 (tribbles pseudokinase 3)
- GDF15 (growth differentiation factor 15)
- NIBAN1 (niban apoptosis regulator 1)
- H6PD (hexose-6-phosphate dehydrogenase/glucose 1-dehydrogenase)
- MAN2C1 (mannosidase alpha class 2C member 1)
- OGFOD2 (2-oxoglutarate and iron dependent oxygenase domain containing 2)
- IFRD1 (interferon related developmental regulator 1)
- ARHGEF2 (Rho/Rac guanine nucleotide exchange factor 2)
- TP53 (tumor protein p53)
- ATP13A2 (ATPase cation transporting 13A2)
- SDHAF4 (succinate dehydrogenase complex assembly factor 4)
- PYGB (glycogen phosphorylase B)
- PCK2 (phosphoenolpyruvate carboxykinase 2, mitochondrial)
- PCDH1 (protocadherin 1)
- LRATD2 (LRAT domain containing 2)
- KLK6 (kallikrein related peptidase 6)
- ABCC3 (ATP binding cassette subfamily C member 3)
- SH2D5 (SH2 domain containing 5)
- GPT2 (glutamic--pyruvic transaminase 2)
- TINAGL1 (tubulointerstitial nephritis antigen like 1)
- NUDT6 (nudix hydrolase 6)
- SDSL (serine dehydratase like)
- ZC3H6 (zinc finger CCCH-type containing 6)
- ST6GALNAC4 (ST6 N-acetylgalactosaminide alpha-2,6-sialyltransferase 4)
- LTBP3 (latent transforming growth factor beta binding protein 3)
- DSTYK (dual serine/threonine and tyrosine protein kinase)
- HYKK (hydroxylysine kinase)
- YPEL5 (yippee like 5)
- FBXL8 (F-box and leucine rich repeat protein 8)
- FBXL20 (F-box and leucine rich repeat protein 20)
- TMEM231 (transmembrane protein 231)
- CTSH (cathepsin H)
- ACSS2 (acyl-CoA synthetase short chain family member 2)
- DNASE2 (deoxyribonuclease 2, lysosomal)
- SLC7A11 (solute carrier family 7 member 11)
- GPRC5A (G protein-coupled receptor class C group 5 member A)
- CABLES1 (Cdk5 and Abl enzyme substrate 1)
- CYP4V2 (cytochrome P450 family 4 subfamily V member 2)
- HS6ST1 (heparan sulfate 6-O-sulfotransferase 1)
- LAMC2 (laminin subunit gamma 2)
- SERPINE1 (serpin family E member 1)
- ONECUT2 (one cut homeobox 2)
- RNF146 (ring finger protein 146)
- TMBIM6 (transmembrane BAX inhibitor motif containing 6)
- FAAH2 (fatty acid amide hydrolase 2)
- TBC1D14 (TBC1 domain family member 14)
- SERPINB1 (serpin family B member 1)
- TM7SF3 (transmembrane 7 superfamily member 3)
- FBXL4 (F-box and leucine rich repeat protein 4)
- ITGA2 (integrin subunit alpha 2)

Down-regulated or lower (145):
- AAGAB (alpha and gamma adaptin binding protein)
- ABCB1 (ATP binding cassette subfamily B member 1)
- ADCK5 (aarF domain containing kinase 5)
- ADGRF1 (adhesion G protein-coupled receptor F1)
- ALG13 (ALG13 UDP-N-acetylglucosaminyltransferase subunit)
- ANKRD10 (ankyrin repeat domain 10)
- ANKRD26 (ankyrin repeat domain 26)
- ARID5B (AT-rich interaction domain 5B)
- ASAP3 (ArfGAP with SH3 domain, ankyrin repeat and PH domain 3)
- AXIN2 (axin 2)
- BMP4 (bone morphogenetic protein 4)
- BNIP2 (BCL2 interacting protein 2)
- BUB1 (BUB1 mitotic checkpoint serine/threonine kinase)
- CADPS (calcium dependent secretion activator)
- CALM2 (calmodulin 2)
- CCDC138 (coiled-coil domain containing 138)
- CCNB1 (cyclin B1)
- CDC25A (cell division cycle 25A)
- CDC45 (cell division cycle 45)
- CDC6 (cell division cycle 6)
- CDKN3 (cyclin dependent kinase inhibitor 3)
- CENPM (centromere protein M)
- CEP55 (centrosomal protein 55)
- CHURC1 (churchill domain containing 1)
- CKS2 (CDC28 protein kinase regulatory subunit 2)
- COPRS (coordinator of PRMT5 and differentiation stimulator)
- CPA4 (carboxypeptidase A4)
- DEPDC1B (DEP domain containing 1B)
- DNM1L (dynamin 1L)
- DOCK11 (dedicator of cytokinesis 11)
- DOLK (dolichol kinase)
- DSE (dermatan sulfate epimerase)
- E2F8 (E2F transcription factor 8)
- ENO1 (enolase 1)
- ENOX1 (ecto-NOX disulfide-thiol exchanger 1)
- ENPP5 (ectonucleotide pyrophosphatase/phosphodiesterase family member 5)
- EPHA4 (EPH receptor A4)
- FAIM (Fas apoptotic inhibitory molecule)
- FAM111B (FAM111 trypsin like peptidase B)
- FAM13A (family with sequence similarity 13 member A)
- FIZ1 (FLT3 interacting zinc finger 1)
- FRS2 (fibroblast growth factor receptor substrate 2)
- GALNT13 (polypeptide N-acetylgalactosaminyltransferase 13)
- GCH1 (GTP cyclohydrolase 1)
- GINS2 (GINS complex subunit 2)
- GPATCH3 (G-patch domain containing 3)
- HMGCR (3-hydroxy-3-methylglutaryl-CoA reductase)
- HMGCS1 (3-hydroxy-3-methylglutaryl-CoA synthase 1)
- HOXB9 (homeobox B9)
- IFIH1 (interferon induced with helicase C domain 1)
- IGFN1 (immunoglobulin like and fibronectin type III domain containing 1)
- IL10RB (interleukin 10 receptor subunit beta)
- INAVA (innate immunity activator)
- ING5 (inhibitor of growth family member 5)
- IPPK (inositol-pentakisphosphate 2-kinase)
- IQCJ-SCHIP1 (IQCJ-SCHIP1 readthrough)
- JADE1 (jade family PHD finger 1)
- JUN (Jun proto-oncogene, AP-1 transcription factor subunit)
- KIAA0586 (KIAA0586)
- KIF1B (kinesin family member 1B)
- KIF20B (kinesin family member 20B)
- KITLG (KIT ligand)
- KLHL21 (kelch like family member 21)
- KLHL23 (kelch like family member 23)
- KLHL25 (kelch like family member 25)
- KPNA2 (karyopherin subunit alpha 2)
- LANCL3 (LanC like family member 3)
- LATS2 (large tumor suppressor kinase 2)
- LIMK1 (LIM domain kinase 1)
- LIPE (lipase E, hormone sensitive type)
- LOXL2 (lysyl oxidase like 2)
- LRP6 (LDL receptor related protein 6)
- MAST3 (microtubule associated serine/threonine kinase 3)
- MICA (MHC class I polypeptide-related sequence A)
- MID1IP1 (MID1 interacting protein 1)
- MT1E (metallothionein 1E)
- MTFR2 (mitochondrial fission regulator 2)
- MTRR (5-methyltetrahydrofolate-homocysteine methyltransferase reductase)
- NR2F2 (nuclear receptor subfamily 2 group F member 2)
- ODC1 (ornithine decarboxylase 1)
- OSER1 (oxidative stress responsive serine rich 1)
- PABPC1 (poly(A) binding protein cytoplasmic 1)
- PAM (peptidylglycine alpha-amidating monooxygenase)
- PCLAF (PCNA clamp associated factor)
- PDE4A (phosphodiesterase 4A)
- PDE4B (phosphodiesterase 4B)
- PER1 (period circadian regulator 1)
- PLK1 (polo like kinase 1)
- PML (PML nuclear body scaffold)
- POLE4 (DNA polymerase epsilon 4, accessory subunit)
- PPP1R2B (PPP1R2 family member B)
- PRDM16 (PR/SET domain 16)
- PRELID1 (PRELI domain containing 1)
- PRIMPOL (primase and DNA directed polymerase)
- PSRC1 (proline and serine rich coiled-coil 1)
- PTTG1 (PTTG1 regulator of sister chromatid separation, securin)
- PXYLP1 (2-phosphoxylose phosphatase 1)
- RAD54B (RAD54 homolog B)
- RAET1G (retinoic acid early transcript 1G)
- RASSF7 (Ras association domain family member 7)
- RCAN1 (regulator of calcineurin 1)
- RILPL2 (Rab interacting lysosomal protein like 2)
- RND3 (Rho family GTPase 3)
- RNF25 (ring finger protein 25)
- RRM2 (ribonucleotide reductase regulatory subunit M2)
- SAMTOR (S-adenosylmethionine sensor upstream of mTORC1)
- SBNO2 (strawberry notch homolog 2)
- SCNM1 (sodium channel modifier 1)
- SEC14L1 (SEC14 like lipid binding 1)
- SEMA6B (semaphorin 6B)
- SEMA7A (semaphorin 7A (JohnMiltonHagen blood group))
- SERPINI1 (serpin family I member 1)
- SESTD1 (SEC14 and spectrin domain containing 1)
- SHCBP1 (SHC binding and spindle associated 1)
- SKP2 (S-phase kinase associated protein 2)
- SLC1A3 (solute carrier family 1 member 3)
- SMIM26 (small integral membrane protein 26)
- SOX7 (SRY-box transcription factor 7)
- STK16 (serine/threonine kinase 16)
- SVBP (small vasohibin binding protein)
- SYTL3 (synaptotagmin like 3)
- TCP11L1 (t-complex 11 like 1)
- TGFB1 (transforming growth factor beta 1)
- TOP2A (DNA topoisomerase II alpha)
- TRIB1 (tribbles pseudokinase 1)
- TTK (TTK protein kinase)
- TTLL4 (tubulin tyrosine ligase like 4)
- TYMS (thymidylate synthetase)
- UBE2S (ubiquitin conjugating enzyme E2 S)
- VASN (vasorin)
- XTBD1 (XRN2 binding domain containing 1)
- YBX3 (Y-box binding protein 3)
- ZBED8L (ZBED8 like)
- ZBTB45 (zinc finger and BTB domain containing 45)
- ZHX3 (zinc fingers and homeoboxes 3)
- ZNF124 (zinc finger protein 124)
- ZNF200 (zinc finger protein 200)
- ZNF430 (zinc finger protein 430)
- ZNF480 (zinc finger protein 480)
- ZNF580 (zinc finger protein 580)
- ZNF584 (zinc finger protein 584)
- ZNF597 (zinc finger protein 597)
- ZNF600 (zinc finger protein 600)
- ZRANB1 (zinc finger RANBP2-type containing 1)
- ZUP1 (zinc finger containing ubiquitin peptidase 1)
